Organism: Homo sapiens
Source: ChEA3 benchmark signatures
Content: genes that go down after a single transcription factor is knocked out, knocked down or overexpressed (GEO study)

Genes (243):
ASAP2, TMEM14A, IGHD, EMP1, TUBA1A, NCF1, HLA-J, CEACAM1, LDOC1, SETBP1, H2BC4, NRM, RFLNB, OXT, GABBR1, HOXB-AS3, HCK, NDN, FCGR3B, NR4A2, PRKAR2B, CD24, CFP, HK3, HCG4,
TNFSF13, ADRB1, COL17A1, MYO1G, GZMH, RNASEH2C, CBX1, VOPP1, CAPG, CEACAM6, SLC25A39, ZNF503, APOBEC3G, TUSC1, HLA-DRB4, IL32, PSMC3, RAP1GAP, FOXF1, HLA-G, HOXB5, BASP1, FRMD3, TAGLN2, RNASE2,
ORM1, MEIS1, CDA, CRISP2, DEFA4, TRPS1, IFI44L, PPP1CA, HES4, SCG2, ORM2, WASIR1, JAM2, MGAM, CRISP3, PHLDA1, CRIP1, BPI, FOSB, PRDM16, DBNDD2, MARCKS, TIMP1, TTTY15, SKAP1,
TIPARP, CPNE8, HOXB6, HERC2P3, PLAG1, HOXB3, HOXA6, HIP1, GNA12, LINC01003, SCHIP1, HOXA3, CD37, TSLP, NCF1C, CD52, SPINK2, PPBP, SKIDA1, NXF3, EREG, CA3, KLRF1, CHKB, AZU1,
TMEM163, RAB34, SLPI, RNASE3, SELL, HMGB1, MANSC1, PGLYRP1, PTAFR, CXCL6, SNX7, PRSS21, DDX3Y, FAM226B, ADGRG3, BABAM2-AS1, FAM89A, FFAR2, TP53INP2, CDH2, IGHV4-31, HOXA7, TLE5, LINC00960, NUDT11,
ITGAL, CES1, MARCKSL1, FAM30A, FCAR, XCL2, SNURF, SBDS, CT45A1, DACH1, LGALS3BP, BAMBI, HLA-F, RTL8C, RAB13, GNLY, MYADM, TCF4, RBPMS, F13A1, SNHG17, LCN2, PCOLCE2, FLOT1, EMP3,
EIF1AY, CXCL1, JCHAIN, DDX39B, FGFBP2, HOXB7, CLC, NINJ1, TRBC1, ATP2B1-AS1, EID2B, KDM5D, KLRC1, DEFB1, IFI35, COL4A5, LINC00899, IFITM2, BIK, IRX5, OSTF1, USP9Y, RRAS, CAVIN3, ATXN7L3B,
RHBDD2, TUBB2A, HBG2, MX1, PKM, NKX2-3, CCL2, CT45A3, IGHG4, SYBU, IGKV3D-15, NAP1L3, KLF4, BEX1, HLA-B, DUSP6, BST1, ALDH1A1, IFITM3, EPB41L3, PLEK2, DCXR, TXLNGY, TSPOAP1, GZMA,
IGKV1OR2-108, HBM, HOXB2, RPS4Y1, KLF5, RAC2, PEA15, VLDLR, FCGR3A, UBE2M, PNMA1, TCN1, NMU, CPA3, CYSTM1, HOXA10, ICAM3, ZNF521, SLITRK5, KISS1R, GTF2H2, LY6E, PFN1, HOXA9, GNG11,
S100A6, LST1, CARD16, DEFA3, SERPINA1, IGKV4-1, HOXA5, RAB38, DEFT1P2, IGHV1-69, ALOX5AP, CORO1A, PILRA, CEACAM8, ADGRE1, SUCLG2, SLITRK4, IGLV2-23

Experiment: CEBPA UNK HUMAN GSE33223 CREEDSID GENE 2097 DOWN
